LJP006 BT20 24H-AZD-7762-1.11
Homo sapiens, Enrichr library LINCS L1000 Chem Pert

Set type: genes differentially expressed after treatment with a drug or compound
Resource: https://clue.io/

Up-regulated or higher (66):
- ABAT (4-aminobutyrate aminotransferase)
- ANO10 (anoctamin 10)
- ARG2 (arginase 2)
- ATF3 (activating transcription factor 3)
- ATP1B1 (ATPase Na+/K+ transporting subunit beta 1)
- AZGP1 (alpha-2-glycoprotein 1, zinc-binding)
- BTG2 (BTG anti-proliferation factor 2)
- BTG3 (BTG anti-proliferation factor 3)
- CCL4 (C-C motif chemokine ligand 4)
- CD55 (CD55 molecule (Cromer blood group))
- CD74 (CD74 molecule)
- CETN3 (centrin 3)
- CHI3L2 (chitinase 3 like 2)
- CHST2 (carbohydrate sulfotransferase 2)
- CITED2 (Cbp/p300 interacting transactivator with ED-rich tail 2)
- CKB (creatine kinase B)
- CLGN (calmegin)
- COL1A2 (collagen type I alpha 2 chain)
- COL3A1 (collagen type III alpha 1 chain)
- COL4A5 (collagen type IV alpha 5 chain)
- CSGALNACT1 (chondroitin sulfate N-acetylgalactosaminyltransferase 1)
- CSRP1 (cysteine and glycine rich protein 1)
- CXCL8 (C-X-C motif chemokine ligand 8)
- F13A1 (coagulation factor XIII A chain)
- GADD45A (growth arrest and DNA damage inducible alpha)
- GADD45B (growth arrest and DNA damage inducible beta)
- GCH1 (GTP cyclohydrolase 1)
- GPM6B (glycoprotein M6B)
- H1-0 (H1.0 linker histone)
- H1-2 (H1.2 linker histone, cluster member)
- H2AC6 (H2A clustered histone 6)
- H2BC21 (H2B clustered histone 21)
- H4C8 (H4 clustered histone 8)
- HBB (hemoglobin subunit beta)
- HLA-B (major histocompatibility complex, class I, B)
- ICAM1 (intercellular adhesion molecule 1)
- JUN (Jun proto-oncogene, AP-1 transcription factor subunit)
- JUNB (JunB proto-oncogene, AP-1 transcription factor subunit)
- JUND (JunD proto-oncogene, AP-1 transcription factor subunit)
- LMO3 (LIM domain only 3)
- MCL1 (MCL1 apoptosis regulator, BCL2 family member)
- MSX1 (msh homeobox 1)
- NCAM1 (neural cell adhesion molecule 1)
- NFKBIA (NFKB inhibitor alpha)
- NR4A1 (nuclear receptor subfamily 4 group A member 1)
- PEG3 (paternally expressed 3)
- PELI1 (pellino E3 ubiquitin protein ligase 1)
- PLEK (pleckstrin)
- PMAIP1 (phorbol-12-myristate-13-acetate-induced protein 1)
- PPP1R15A (protein phosphatase 1 regulatory subunit 15A)
- PTCH1 (patched 1)
- PTP4A1 (protein tyrosine phosphatase 4A1)
- RELB (RELB proto-oncogene, NF-kB subunit)
- RGS2 (regulator of G protein signaling 2)
- SAT1 (spermidine/spermine N1-acetyltransferase 1)
- SELENOP (selenoprotein P)
- SERPINI1 (serpin family I member 1)
- SFTPB (surfactant protein B)
- SIK1 (salt inducible kinase 1)
- TBX3 (T-box transcription factor 3)
- TCTA (T cell leukemia translocation altered)
- TMEM158 (transmembrane protein 158)
- TMEM259 (transmembrane protein 259)
- TNFAIP3 (TNF alpha induced protein 3)
- ZFP36 (ZFP36 zinc finger CCCH-type)
- ZNF432 (zinc finger protein 432)

Down-regulated or lower (52):
- ADH1B (alcohol dehydrogenase 1B (class I), beta polypeptide)
- ADM (adrenomedullin)
- AKR1B1 (aldo-keto reductase family 1 member B)
- ANXA1 (annexin A1)
- BICC1 (BicC family RNA binding protein 1)
- CAB39 (calcium binding protein 39)
- CD24 (CD24 molecule)
- CHST15 (carbohydrate sulfotransferase 15)
- CLU (clusterin)
- CRYBG1 (crystallin beta-gamma domain containing 1)
- CXCL12 (C-X-C motif chemokine ligand 12)
- CXCL5 (C-X-C motif chemokine ligand 5)
- DKK3 (dickkopf Wnt signaling pathway inhibitor 3)
- FABP5 (fatty acid binding protein 5)
- FHL1 (four and a half LIM domains 1)
- FN1 (fibronectin 1)
- FOXO3 (forkhead box O3)
- FSTL1 (follistatin like 1)
- GREM1 (gremlin 1, DAN family BMP antagonist)
- IGFBP6 (insulin like growth factor binding protein 6)
- JAG1 (jagged canonical Notch ligand 1)
- JCHAIN (joining chain of multimeric IgA and IgM)
- KCNK1 (potassium two pore domain channel subfamily K member 1)
- KRT19 (keratin 19)
- LXN (latexin)
- MET (MET proto-oncogene, receptor tyrosine kinase)
- MLPH (melanophilin)
- MLXIP (MLX interacting protein)
- MMP7 (matrix metallopeptidase 7)
- MYO1B (myosin IB)
- NCOA3 (nuclear receptor coactivator 3)
- NFIB (nuclear factor I B)
- NRIP1 (nuclear receptor interacting protein 1)
- NRP1 (neuropilin 1)
- PAPSS2 (3'-phosphoadenosine 5'-phosphosulfate synthase 2)
- PDLIM5 (PDZ and LIM domain 5)
- PI3 (peptidase inhibitor 3)
- PMP22 (peripheral myelin protein 22)
- POLR2I (RNA polymerase II subunit I)
- RPS4Y1 (ribosomal protein S4 Y-linked 1)
- SERPINE2 (serpin family E member 2)
- SH3BP4 (SH3 domain binding protein 4)
- SIRPA (signal regulatory protein alpha)
- TM4SF1 (transmembrane 4 L six family member 1)
- TMEM47 (transmembrane protein 47)
- TNC (tenascin C)
- TNFRSF11B (TNF receptor superfamily member 11b)
- TNS3 (tensin 3)
- TPM1 (tropomyosin 1)
- TSPAN4 (tetraspanin 4)
- TUBA1A (tubulin alpha 1a)
- VCAN (versican)
